# BRD-A42649439_-666_ASC_24.0_h_10.0_um

Organism: Homo sapiens
Source: Harmonizome dataset LINCS L1000 CMAP Signatures of Differentially Expressed Genes for Small Molecules
Set type: small molecule perturbation
Association: gene-small molecule associations by differential expression of gene following small molecule perturbation
Measurement: gene expression by L1000 assay

Increased expression (31):
GPX2, HP, TFAP2A, PLAT, NIBAN1, RGCC, A2M, KYNU, GHR, CDK19, AKR1C1, HEY1, RTN2, TRIB1, XPO7, MGP, CEBPA, AKR1B10, KRT18, H2BC12, MMP7, CBR3, PDGFRL, 1060P11.3, IGHMBP2,
HSPA1A, FABP4, HSD17B11, TNFRSF21, LRP4, CX3CL1

Decreased expression (29):
- GALE (UDP-galactose-4-epimerase)
- FABP5 (fatty acid binding protein 5)
- ALDOC (aldolase, fructose-bisphosphate C)
- CDC20 (cell division cycle 20)
- LOX (lysyl oxidase)
- UFM1 (ubiquitin fold modifier 1)
- BIRC5 (baculoviral IAP repeat containing 5)
- CD24 (CD24 molecule)
- IL13RA2 (interleukin 13 receptor subunit alpha 2)
- DCK (deoxycytidine kinase)
- F3 (coagulation factor III, tissue factor)
- UBE2C (ubiquitin conjugating enzyme E2 C)
- ODC1 (ornithine decarboxylase 1)
- RGS4 (regulator of G protein signaling 4)
- EZR (ezrin)
- FOLR1 (folate receptor alpha)
- RPS5 (ribosomal protein S5)
- ASNS (asparagine synthetase (glutamine-hydrolyzing))
- TCF4 (transcription factor 4)
- S100A2 (S100 calcium binding protein A2)
- OAT (ornithine aminotransferase)
- KRT5 (keratin 5)
- WSB1 (WD repeat and SOCS box containing 1)
- BEX1 (brain expressed X-linked 1)
- RBP1 (retinol binding protein 1)
- STC2 (stanniocalcin 2)
- SERPINB2 (serpin family B member 2)
- TYMS (thymidylate synthetase)
- CDC42 (cell division cycle 42)
